Organism: Homo sapiens
Source: CM4AI KOLF21J CRISPRi Gene Perturbation Atlas, Harmonizome

Up-regulated genes (259):
LY6G6D, C10orf90, HES3, KCNC2, NPFFR1, CCNJ, NUDCD1, BSX, ZDHHC15, CD68, RANBP3, TMEM132D, KCNK2, MEIG1, TNFRSF6B, CPSF4L, DKK2, ODAPH, NUGGC, AFM, CFAP54, CPB1, ANKRD37, NYX, MDGA1,
NWD2, PERM1, SPOCK2, CDKN2A, COX8C, PAX6, IL5, TSPAN7, OVOL1, ARHGAP35, OTUD6A, MYLK2, LGALS4, TBC1D3I, EIF2S1, ERC2, VXN, LRRC24, TTC29, XKR3, ITGB2, CCDC70, CIMIP2B, LRRC10B, CEMP1,
ATP2B3, CD300LF, ZC2HC1B, WIPF1, CNIH3, SEC14L3, TTLL2, TRADD, ABLIM3, PROC, SVOP, SIDT1, ZEB2, CBS, NXPH3, CDCA7, GFI1B, STARD6, MMP1, HMGN2, SPATA3, CDCP2, H3-7, MMP13, PRSS41,
LRG1, ZNF804B, SMIM43, STING1, GRAP, RASSF10, TIGD7, SUOX, GJD2, MRLN, SYT9, ZPLD1, P2RY2, STOML1, NSG2, IL17F, MNDA, TNNI1, SIGLEC15, HSD17B13, ASB9, PPBP, ETHE1, CRLF2, NPIPA5,
SH3RF1, PLIN1, HJURP, PAG1, PLA2G2E, LHPP, HUS1, CFAP184, ARHGAP15, KIF23, ZNF766, GSTM5, ACTA1, TTLL11, GPC3, TTBK1, TCERG1L, ZSWIM2, VPS45, C8orf89, PCK1, RNF31, SPMAP1, OC90, ZFP3,
SNRPD2, LAS1L, SLC38A11, TMC4, ADAD2, PRSS37, BHLHA9, ZNF780A, SLC18A3, LTBP2, TUBB8B, OR14J1, C8orf74, HOOK2, ZNF831, SEPTIN12, ZHX2, UROC1, BCO1, ADPRHL1, NIM1K, IL16, TMEM219, DHX33, PRLR,
SBK1, GPR149, CLDN22, PAIP1, SNX6, OR2T8, TMEM151A, GPR50, FGF22, RTP1, CIROZ, CPLX3, AMY1A, PTGDR, TECRL, RBBP8NL, IL31RA, KLF2, MAGIX, ELAVL4, SCG2, ASGR2, FBXL6, DNASE1L2, MT1F,
ELP3, CWH43, ANAPC10, NDC1, TBX4, NUTM2D, FANCD2, TWF2, CFAP47, SQSTM1, SPATA4, TIPARP, YIPF7, MC5R, CATIP, NWD1, GPR12, STK40, S100B, FAM81B, C17orf67, THADA, FIMP1, NCAM2, FGF21,
GADL1, OR7C1, GNRHR, REC114, PHOSPHO1, EIF3K, TONSL, CA1, MIP, ZNF98, AZGP1, ARL14EPL, PDF, SCNN1G, NKTR, LENG1, IZUMO3, FAM3D, CHRNA6, LRRC3C, DNASE1L3, CXCL1, SOX1, GPR150, ELF4,
PNMA5, MNMIP1, NCF1, CCDC152, C19orf67, CDKN2B, KLHL41, CACNA1S, KCNK3, SIGLEC5, S100A5, MROH2A, TBC1D7-LOC100130357, SLC5A1, PDS5B, SRBD1, LY75, ECEL1, CKS1B, TMEM179B, PRRT1B, SERTM2, GP5, ZNF419, SIRPG,
SIGLEC9, ADRA1A, MROH5, C3orf22, SLC30A4, HS3ST6, TIGIT, CARD9, TNFSF4

Silenced gene: TMX3
